Gene list: LJP005 SKBR3 24H-CP-724714-0.12
Species: Homo sapiens
Database: Enrichr library LINCS L1000 Chem Pert
Set type: genes differentially expressed after treatment with a drug or compound
Resource: https://clue.io/

Up-regulated or higher (42):
ACKR3, ADIRF, AMACR, ATP9A, CD9, CEACAM6, CLCA1, CPD, EFHD1, FXYD3, FZD6, GALNT6, GARRE1, GLUL, GUSBP3, HLA-DQA1, HMGCS2, HTR2B, IFI27, IFI44L, IFI6, IFITM1, ISG15, MLPH, MPPED2,
MUC2, MX1, PAPSS1, PCK1, RAB11FIP1, RGS1, SAT1, SCGB2A2, SCNN1A, SEMA5A, SGK1, SH3BP4, SLC2A10, TCIM, TNFSF10, XBP1, ZNF395

Down-regulated or lower (61):
- NR2F1 (nuclear receptor subfamily 2 group F member 1)
- AEBP1 (AE binding protein 1)
- POLR2I (RNA polymerase II subunit I)
- HLA-DQA1 (major histocompatibility complex, class II, DQ alpha 1)
- KIF20A (kinesin family member 20A)
- NMU (neuromedin U)
- LBR (lamin B receptor)
- DPYSL2 (dihydropyrimidinase like 2)
- POSTN (periostin)
- SPP1 (secreted phosphoprotein 1)
- TCL1A (TCL1 family AKT coactivator A)
- TIMM9 (translocase of inner mitochondrial membrane 9)
- CSGALNACT1 (chondroitin sulfate N-acetylgalactosaminyltransferase 1)
- TNC (tenascin C)
- HOXC6 (homeobox C6)
- CHGB (chromogranin B)
- SLC39A4 (solute carrier family 39 member 4)
- LTF (lactotransferrin)
- HLA-DQB1 (major histocompatibility complex, class II, DQ beta 1)
- TSPYL5 (TSPY like 5)
- IGHD (immunoglobulin heavy constant delta)
- TYMS (thymidylate synthetase)
- PLK1 (polo like kinase 1)
- FKBP5 (FKBP prolyl isomerase 5)
- TLR4 (toll like receptor 4)
- CDCA3 (cell division cycle associated 3)
- CDKN3 (cyclin dependent kinase inhibitor 3)
- VCAN (versican)
- NUSAP1 (nucleolar and spindle associated protein 1)
- YKT6 (YKT6 vesicular SNARE protein)
- NELL2 (neural EGFL like 2)
- G3BP1 (G3BP stress granule assembly factor 1)
- CCNA2 (cyclin A2)
- CDC20 (cell division cycle 20)
- IGHM (immunoglobulin heavy constant mu)
- MAOB (monoamine oxidase B)
- NPY (neuropeptide Y)
- CSRP2 (cysteine and glycine rich protein 2)
- TACC3 (transforming acidic coiled-coil containing protein 3)
- RTN1 (reticulon 1)
- UBE2S (ubiquitin conjugating enzyme E2 S)
- PPP3CA (protein phosphatase 3 catalytic subunit alpha)
- DCLK1 (doublecortin like kinase 1)
- ANP32E (acidic nuclear phosphoprotein 32 family member E)
- MAGEA3 (MAGE family member A3)
- PTTG1 (PTTG1 regulator of sister chromatid separation, securin)
- EGR3 (early growth response 3)
- USP13 (ubiquitin specific peptidase 13)
- MKI67 (marker of proliferation Ki-67)
- UBE2C (ubiquitin conjugating enzyme E2 C)
- NEK2 (NIMA related kinase 2)
- CXCL5 (C-X-C motif chemokine ligand 5)
- BIRC5 (baculoviral IAP repeat containing 5)
- LMO3 (LIM domain only 3)
- AURKA (aurora kinase A)
- NPTX2 (neuronal pentraxin 2)
- DLK1 (delta like non-canonical Notch ligand 1)
- FGG (fibrinogen gamma chain)
- MAGEA6 (MAGE family member A6)
- PSPH (phosphoserine phosphatase)
- MELK (maternal embryonic leucine zipper kinase)
